GSE151090 2 V 3 VERTEPORFIN HUMAN
Homo sapiens, Enrichr library RummaGEO DrugPerturbations 2025

Study: GSE151090
Set type: genes differentially expressed after treatment with a drug or compound
Resource: https://rummageo.com/

Up-regulated or higher (169):
ABL2, ADIPOR1, ADNP2, AKT1S1, ALKBH1, ANKRD10, AP5Z1, ARMCX1, ATP6V0E1, ATP6V1B2, ATP6V1F, ATXN1L, BAG3, BCAR3, BCL11B, BCL2L2-PABPN1, BMP7, BRD4, CAMTA1, CCNL1, CCNT2, CDYL, CERS1, CHKA, CHST8,
CLK3, CNBP, CNOT4, COLEC11, COPS2, CRTC2, CSNK2A2, CTAG1B, CYB5R4, CYLD, CYSTM1, CYTH1, DAZAP2, DCP1A, DPM1, EGFL7, EIF2A, EMID1, FAM133B, FOXL2, GAST, GATAD1, GGA2, GKAP1, GPATCH3,
HECA, HINFP, HSP90AA1, HSP90AB1, HSPB8, IKZF5, ILRUN, ING1, INTS6, IP6K1, IST1, KCMF1, KDM5C, KHDC4, KLF11, LACTB, LAMTOR3, LMOD2, LRRFIP2, MACO1, MAFA, MBD1, MED10, MED28, MKLN1,
MRNIP, MRPS24, MT1F, MTMR3, MYNN, NFIL3, NIPBL, NLRP9, NPR1, OSER1, OTUD1, OVGP1, PAIP2, PARD3, PCF11, PDRG1, PHLPP1, PI4K2A, PISD, PNRC2, POLR1D, POLR2M, PPP1R15A, PRDM10, PUM2,
QRICH2, RAB18, RASL11A, RBM19, RBM39, RGCC, RIOK3, RMND5A, RNF114, RNF6, RRAGC, RRAGD, RSRC2, SCAF8, SERTAD2, SFSWAP, SIRT1, SLC25A33, SLC3A2, SLC4A1AP, SLC8A2, SLU7, SMCR8, SMG1, SMURF1,
SNIP1, SOWAHD, SPMIP1, STX3, SUPT7L, SUPV3L1, SYF2, TAX1BP1, TBC1D22B, TBX21, TCEAL7, TESK1, TFB2M, THAP1, TLK2, TMEM217, TP53BP2, TPGS1, TRAF6, TXNL4B, UBAP1, UBB, UBC, UBE2D3, USP47,
WBP4, WDR38, WIZ, YPEL5, YTHDF2, YY1AP1, ZAR1, ZBTB43, ZDHHC18, ZFP36, ZMYM5, ZNF24, ZNF316, ZNF335, ZNF609, ZNF622, ZNF655, ZRANB1, ZSWIM8

Down-regulated or lower (232):
STK38, MSRB1, KIF3A, JAG1, SDHA, PYM1, CD151, ISLR, WDR91, PRRC1, FBN1, PLOD3, HOXA7, FANCF, PARP4, SCAMP1, ZNF662, TMEM106B, ACTG1, MAGT1, ZNF572, ATL3, FSTL1, DDX19A, RCBTB2,
BPHL, GALNT15, KLHL12, WASHC3, ALG1, LANCL1, C2CD5, CDC50A, GPX8, DERA, PHGDH, TRMT5, IGFBP3, TTC31, APLP2, NSF, AGK, ENTPD5, ASNS, EXOC1, ATP7A, ATP6AP2, MN1, TCF7L2, NUDCD3,
PDE4B, TCTN3, PIGU, CDK2AP1, IFNA1, TRIQK, SAMHD1, GTF2H5, MAGEH1, GANAB, ATG7, POGLUT1, UTRN, TMEM154, DECR1, SLX4IP, NUBPL, BPNT1, SSX2IP, TRAPPC1, TADA3, S100PBP, CAV1, PSIP1, DPYSL2,
NUDT12, EMC1, FAT1, SPTAN1, GM2A, DMAC1, SYNGAP1, DNAJC14, ADAM10, NDUFS2, CLCN3, ACTR10, SEC22A, PRKDC, AGL, NIPSNAP3A, PIAS3, CYP20A1, ZNF135, TRAM1L1, APEH, ZNF347, GALNT11, HEG1, UROD,
FIBP, NKTR, SGCB, BTF3L4, CNPY4, PARN, LNPEP, INTU, FHL2, AP2M1, VPS35L, PEX11B, ESYT1, SNX14, SENP8, TUBE1, GLB1, TMEM267, SLFN5, RFPL4B, PRMT7, CAV2, CHST4, DNAJC16, PPT1,
RHBDD1, MALL, WDR11, UACA, CBY3, CHCHD7, VCAN, PRKCSH, LGMN, ERCC5, JKAMP, DPH6, L3MBTL2, XPNPEP1, ITFG1, CRIP2, BRD3, TRIM68, PIGO, FAM120B, DIXDC1, SLC35A5, IDE, MECR, INTS9,
ETFB, NAGA, NEURL1B, FBXO4, PON2, UGGT2, TMEM39B, PIGG, UXS1, RBFOX2, PIGM, BMPR2, SLC12A2, CHD1L, HEATR6, CLIC4, APMAP, CALU, RFXANK, FUNDC1, TMX3, CBX5, SLC25A37, FIBIN, ARPIN-AP3S2,
ZNF25, CSTF1, TCAF1, KCTD20, SLC26A2, EPRS1, TGOLN2, ALDH7A1, TREX2, CYB561A3, KLHL27, POLDIP3, PRKAR1A, CALD1, SLC35D4, SHISA5, MAP9, PTPN14, PCDHGC4, SNAI2, ZNF76, HACE1, ZMYM1, NUCKS1, SUSD5,
SLC35B2, PTEN, PSAT1, HGSNAT, SHMT2, MTRES1, ABHD10, IGIP, UBAP2L, POFUT1, CPNE3, PGAP4, NAV1, SERINC3, KBTBD6, PTGER2, GUSB, FAM234B, PCDHGA2, ALPK1, PIGK, MBLAC2, MBTPS2, RWDD3, NCSTN,
TNFRSF19, LAMP2, ADAMTS15, RTL10, WDR7, UGGT1, TMEM14B
